# FG-7142

Organism: Homo sapiens
Source: Enrichr library LINCS L1000 Chem Pert Consensus Sigs
Set type: genes differentially expressed after treatment with a drug or compound
Resource: https://maayanlab.cloud/sigcom-lincs/#/Download

Up-regulated or higher (247):
A2M, ABRAXAS2, ADAMDEC1, ADSL, AGPAT5, AIM2, AK4, ARFGEF1, ARHGEF10, ARPP19, ASRGL1, ATP5MC1, AZU1, BFAR, BHLHE41, BMX, BNC2, BOP1, BTK, CA2, CANT1, CARD8, CASP2, CCDC86, CCN3,
CCT3, CD200, CD320, CD93, CDC25A, CDK4, CGRRF1, CHL1, CHRNA9, CIAO3, CKS2, CLEC11A, CNOT4, COG2, COL10A1, COPS5, CSF2RB, CXCL10, CXCL13, CXCL9, DAD1, DAPK1, DARS2, DMAC2, DMXL2,
DOCK4, DOP1B, DTYMK, EAF2, EAPP, ECI2, ECPAS, EDEM3, EDRF1, EEF1AKMT3, ELANE, ELP1, EMX2, EPHB4, ERG, ESR1, F13A1, FANCG, FARSA, FASTKD4, FOXO1, FPGT, FTO, G3BP1, GADD45GIP1,
GART, GGCT, GIMAP4, GOLM1, GRAMD1C, GTF2E1, GTSE1, HAL, HEY2, HOXB6, HOXB7, HOXC6, HSPA1A, HSPE1, IARS2, IFI6, IFRD2, IGFBP2, INTS13, IRX5, ITGA6, ITGB3, JMJD6, KCNN2, LAPTM5,
LGALS4, LIPT1, LPL, LRIG1, MAMLD1, MAPKAP1, MCTP1, MERTK, METTL1, MFAP5, MKI67, MKNK1, MMP28, MRPL11, MRPL13, MRPL16, MRPL46, MRPL58, MRPS12, MRPS16, MRPS28, MRTO4, MS4A3, MSANTD2, MYB,
MYO5C, NAT1, NCAPD3, NCK1, NDC1, NDUFA5, NDUFA7, NDUFA8, NDUFAF4, NDUFB7, NEK4, NIP7, NME1, NOC2L, NRP2, NUBPL, NUDT2, OIP5, ORC5, P2RY14, PALB2, PALMD, PAM16, PARP2, PBX3,
PDE4B, PDP1, PIN1, PLEK, PLEKHF2, PLGRKT, PLK1, PLP1, PMP2, PMPCA, PNO1, POLE3, PON2, PPID, PRG2, PRKAR2B, PRKDC, PRPF39, PRPF4, PRR7, PRUNE2, PSAT1, PSMB7, PSMD3, PTPRN2,
PTPRZ1, PTRH2, PUF60, PWP1, QKI, RAB23, RBBP8, RBM48, RGS1, RHOB, RNASE1, RRP12, RRS1, S100B, SAC3D1, SAMM50, SAMSN1, SEH1L, SFRP4, SIVA1, SLC16A1, SLC1A3, SLC25A32, SLC26A2, SLC35D1,
SLC35E1, SLC39A6, SMAD1, SMAD5, SMU1, SNAPC3, SPON1, SRGN, SRM, STAR, STOML2, STT3A, TBC1D31, TBC1D4, TEFM, TFEC, TGFBR2, TGIF2, THBS1, TIPIN, TLR4, TMEM106C, TMEM14A, TMEM164, TNFSF4,
TOB1, TOMM22, TOR1A, TPRKB, TSLIG3A, TTC27, TTC39A, TUBB2A, UBE2G2, UBE2S, UNC13B, USP13, UTP11, VASH1, WASHC4, WDR3, WDR7, WT1, YIPF5, ZBTB10, ZDHHC6, ZNF184

Down-regulated or lower (248):
HMOX1, TNFAIP3, SERPINA1, NOTCH2NLA, WIF1, CNPY3, KYNU, IGF2BP3, HES1, DMBT1, GPX3, OLFM4, HP, PAK1, BEX4, PROM1, CST4, KRT23, HMGA1, CLEC3B, NELL2, PKP1, KRT6B, SNAI2, PCNA,
NTS, CYB5R3, PHKA1, FGG, KRT13, MALL, PDLIM1, SLC19A2, TNFAIP2, AKR1C3, ATF3, DSP, ITM2A, SERPINE2, MTMR1, CEACAM6, S100A7, DACH1, LMCD1, AKR1C1, CES1, KDM6B, CXCL8, LIMCH1, IL13RA2,
LPIN1, ADD3, EPHA2, RBP1, P3H2, ADRB2, PGK1, C3, PIM1, CASP10, ALDH3A2, F3, TJP2, STC1, CXCL1, CAMK2N1, COL4A6, CD55, KRT14, ATP6V1D, NSDHL, SCGB1A1, CDA, SERPINA3, IDI1,
PRSS3, NEBL, IL6, KRT17, KRT18, BMP2, PGD, CRISPLD2, CPS1, PRAME, ADGRG2, TNNC1, TNFRSF11B, VEGFC, G6PD, S100A14, PERP, AKR1C2, KDM5D, S100A11, PHLDA1, GRIA2, FOXF2, SMAD7, CFB,
SELENBP1, AMPD3, G0S2, HMGCS1, GCHFR, CLIC3, RPS4Y1, ALDH1A3, SLN, TRIM29, SCEL, MFAP4, HGF, CHAC1, CES2, PGAM1, LIPG, ADM, RARRES1, GSTP1, CDH1, KRT6A, CSTA, DKK1, RNF167,
KRT19, ECM1, IFITM1, S100A9, MSMO1, SERPINB2, FXYD5, GABARAPL1, RND3, AQP3, STC2, TP63, CLCA2, GABRP, LGR5, ALCAM, INSIG1, CD300A, TUFT1, EDNRA, PARP8, KRT5, EPS8L2, MMP7, CYP4F3,
CSRP2, ID1, TSPAN13, SQSTM1, SRD5A1, CYTH1, IL1RN, WFDC2, MAP7, CST1, LCN2, MAGEA3, COL6A2, EPN2, FST, TACSTD2, KRT15, PTGS2, ASS1, RETREG1, QPCT, EIF1AY, TUBA4A, LBH, DUOX1,
ENTPD3, TSPAN8, TBX3, CXADR, MGLL, SLC38A2, MID1, TAX1BP3, ZNF185, OPN3, LYPD3, PSCA, PDZK1IP1, PCOLCE, STK26, ELF4, GNAS, FGFR3, PLBD1, YPEL5, HDAC9, PDLIM2, PLLP, PLIN2, PPL,
GPX2, MAGEA12, HSPB8, MINK1, CLTB, GPRC5A, S100A2, SERPINB5, HOPX, TM4SF1, LAMA5, TPPP3, BCAP31, PHACTR2, OXTR, INHBA, ALDH3A1, TMEM41B, KRT7, NUAK1, SLC67A1, SEMA5A, EDN3, S100P, PLCB4,
S100A8, KLK11, SLPI, MAGEA6, L1CAM, CLCA4, GEM, LARP6, ATP9A, CALML3, RBP4, FGB, SCPEP1, DHRS2, COL6A3, NR2F1, TENT5A, ELK3, ADAMTS1, PITX1, COL7A1, RBPMS, THBS2
